Organism: Homo sapiens
Source: Enrichr library RNAseq Automatic GEO Signatures Human
Set type: genes differentially expressed between conditions of a GEO RNA-seq study

Up-regulated or higher (250):
SLC16A4, CD70, QPRT, RNASE1, TUBB2A, HLA-DMB, SMAD6, NOVA1, CA10, ASF1B, PTGER3, HSPA2, DOK6, APOBEC3D, PCBP4, CSRP2, PPEF1, P2RX2, ZNF730, ADAMTS4, ZNF839, DBX2, RAB3A, SNCAIP, STXBP5L,
HBEGF, GON7, TPM4, DNAJB1, ABRACL, AGTR1, GBP2, OLFM2, NEFM, QRFPR, BCHE, MEX3A, JADE2, TMEM221, BST2, GPC3, IFITM1, AMHR2, CD1D, PLPP2, DYNC1I1, FILIP1, COL8A1, AKR1C2, C2,
GJA5, ADAMTS20, CARD6, NALF1, BEX5, SLC35G2, PLA2G4A, ST8SIA4, SMIM3, TRAM1L1, MOAP1, UTP15, DIRAS1, CA14, STMND1, RNF145, NTM, OPRK1, PRR16, ADGRB3, UBR7, COL9A3, PCDHB18P, ZNF879, PLIN3,
SSTR1, NR2F1, CCDC80, SFXN1, SLC1A3, S100B, ZNF44, IGSF1, ZNF559-ZNF177, STEAP1B, PCDHA10, FXYD6, ETF1, CYP3A5, GABRA5, STON2, RERG, ACSS3, ARRDC4, CPT1C, GABRG3, HNF4G, FOLH1, TEX19, PPP2CA,
TRIM10, RASGRP3, KLHL15, ZNF558, OSTN, RORB, CNTN1, ARRDC3, KCNK2, PLPPR3, USH1C, PSPN, CALM1, BEX1, SLC25A20, PDE3A, PGF, ESRRG, CDH20, PLEKHG4B, LRATD1, STC1, OTUB2, ROBO2, SOX11,
C19orf38, PELO, ABCA8, C1orf54, TAC3, IFI27, ARID3A, ANKRD34A, KCTD16, GJA1, GLIPR1, REEP2, GRIK3, MARCHF3, HSP90AA1, HSPA1B, KDF1, HOXB6, RP11-460G11.2, CALHM5, CNRIP1, SHISAL2B, AC009133.22, STING1, MLLT11,
PLAC8, TKTL1, ALDH1A1, ARL15, SYT10, SLC8A1, SNCG, LRRTM4, ANXA6, SYT1, FGFBP1, CAPN6, HSPA1L, XYLT1, AOC2, ITIH5, GALNT13, EGF, NWD2, RBFOX3, FIRRM, PF4, NAP1L2, PTPRO, PCDH10,
TNNT1, HLA-DPA1, EDNRB, RASL11A, AOC3, ANKRD24, NCALD, NPPC, DGLUCY, ID3, HSPB1, NPB, HOXA1, CYP24A1, CNR1, SPINK7, AFAP1L1, DRC5, NELL2, IL1A, SLC13A4, PLD5, HCLS1, CHRDL1, TRIM15,
NLGN3, FZD10, GPX3, TMT1A, LIN28B, IP6K3, DNAJC15, TXNIP, GPR85, SNHG32, PCDHB2, RASSF5, FOXN4, RGS9, GLDN, SLITRK3, TMEM132B, RBMS3, PSMD12, HSPA1A, TMEM38A, CHL1, FCGR2A, SFN, DDX24,
IFI27L2, LY6G6D, LIMK2, IFI44, SELENBP1, IL17RE, BMERB1, HOXB13, RNASEH2A, ADRB2, TMEM100, PLAC1, PCSK2, HLA-DRB1, DOC2B, SULT1A1, PAK3, ANKRD31, PMEL, CFI, KRTAP19-1, WNT8A, TRBV20OR9-2, HSPA4, CDX2

Down-regulated or lower (250):
ACOX3, RARRES1, ANO9, RP11-432M8.8, CRELD1, AGMAT, CRELD2, H4C15, CNTNAP3, MID1IP1, KCNQ1, NRK, ALG2, SUSD1, CDKN2B, CDH8, CDK2AP2, FRRS1L, CRB3, SQLE, CDH23, PUDP, PCDH7, PRSS3, FUT1,
MANF, SLC7A3, PCSK7, ARFGAP2, PITPNM1, CTNND2, WIPI1, GMPPB, CNKSR2, ZDHHC12, SLC6A9, FZD4, EVC2, TFPI2, ZNF587B, GANAB, PLPP5, AL589743.1, LAD1, BTC, DPP7, SREBF1, SALL4, MYD88, RYR1,
CCKBR, PMEPA1, TRPC6, SFRP2, ANKRD42, CHAC1, SEC14L6, PSMD5, CHADL, ACO1, TCN2, PARVB, TRIM49C, CAT, CARD11, MSTO1, PCSK9, COL2A1, FAM162B, SCD, SRPRA, GPR50, GJB6, VLDLR, PTCHD1,
NFATC4, BMF, CYB561, IARS1, SOX3, ASNSP1, SSH3, FHIP1B, KIAA1958, PCYT2, LRRC56, PDLIM4, EXT2, MAPK15, BMP2, LDLR, GLE1, NEFH, IGFBP4, TMEM268, RGS3, PNMA8B, HSPA5, DNAJC3, SEL1L,
FYRD1, TPCN2, SKAP1, ACOT4, SYVN1, ECPAS, ATL3, ZFP92, CDK9, H2BC18, CNOT3, DYRK1B, FADS2, FICD, JDP2, DPM2, SEC24D, ATG13, PAX7, SREBF2, SLC7A5, GOLGA2, GPR173, H2AC6, RHPN1,
XBP1, TRIM5, TIMM10B, DENND1C, ENKD1, P2RX5, ARHGEF1, ECHDC3, CEBPB, GLP1R, PLA2R1, RAB39B, EFEMP2, NUCB1, DDIT3, TMEM26, SLC6A11, RAMP1, ZNF532, TMOD1, TMEM231, ZNF22, PAPLN, IDI1, SYK,
PC, RPS6KA2, INSIG1, SSU72L5, PDIA4, SLC22A31, DERL3, FIBIN, TSC22D3, SDR42E1, AGBL2, LRP2, CTH, SHROOM4, MAP1LC3A, GPT2, LOXL2, EVX1, H2BC11, MAP6, RP11-432M8.11, TCIRG1, FKRP, ODF2, ASS1,
ANKRD18B, RHOXF1P3, ACTL10, PODN, MTHFD2, LSS, CRAT, EHBP1L1, DGKK, GLDC, ASNS, GSN, BRD3OS, TRIB3, CERCAM, AKT1S1, PHF19, SHE, CDC50B, ACOT1, PLBD1, HAAO, VPS37C, GABRQ, QSOX2,
TMEM132A, AACS, DENND5A, PSAT1, ASB9, NLRX1, PYCR1, NPIPA7, MSTO2P, LMX1A, OSBPL5, SLC43A1, CNOT12, SLC1A4, SYMPK, CTSF, COL5A1, ADAMTS8, ZNF491, H2AC19, AARS1, C16orf86, KCNK15, VSTM2L, DHCR7,
RWDD2B, DPAGT1, FADS1, PIGO, IDNK, FIZ1, TAF7L, MYL9, TRABD2A, PCK2, ESRP1, ATOSB, CEBPG, HYOU1, SLC1A5, HMGCS1, NSUN7, CPXM1, MAOB, RHOD, LPAR1, MSMO1, HERPUD1, COL7A1, ST14

Set: Nsun2 Deficiency 5-Methylcytosine Modification GSE122425 1
Study: GSE122425
